# ARHGEF40

Organism: Homo sapiens
Source: CM4AI KOLF21J CRISPRi Gene Perturbation Atlas, Harmonizome

Up-regulated genes (209):
OR14A2, SLC22A10, KRT222, DMRTC1, SMPD1, SCAMP4, FABP3, CIDEA, POU2AF1, SPATA46, PCNX4, BICRA, ELSPBP1, ALDH3B2, ELMOD2, MS4A4E, GTPBP3, FCN1, GPR37L1, CCDC198, SIGLEC9, DPAGT1, PON1, TMPRSS11F, DAPP1,
RGCC, DOK7, RUNX2, ARSK, GLT6D1, ADRA1B, CEBPE, KLRF2, ARID3C, PRPSAP1, BDKRB1, IL12A, RFPL1, CARD9, CD44, DDN, HTD2, CSF3, SH3TC2, TEX12, AMN, TEKT5, SPAM1, TUBA3D, ENKD1,
FCER2, TMEM176A, SYCP1, LRCOL1, NAPSA, NOG, BLNK, DBH, CDKN2A, GPR35, DGAT1, TRAPPC11, CLCA1, PSKH2, SFRP4, SRMS, MTDH, MAFK, NGB, PITX2, LRRFIP1, ACOT8, ARL14EPL, UTP11, SCML4,
SERPINA5, TMEM156, CCER2, AMBN, FOXQ1, TPRKB, PSG3, CYC1, FBXO48, CDKN2B, FAM24B, CLDN14, XPNPEP2, MICOS13, SERPINF1, ORM2, CTAGE1, SLC45A2, COXFA4L2, CLDN16, FABP1, STMND1, EBLN1, DOK2, C20orf144,
CASQ1, PCDHAC2, CARD18, HTR3E, FBXO40, CTSW, COX6A2, PSMF1, CYP26C1, RASL11A, TMPRSS11D, H3C14, ADCK5, FUT5, MLN, RADIL, MYH1, NDUFB5, GHRH, HNF4A, TOE1, RORC, ADAM29, ISM2, CEP57,
CEND1, SLC22A13, IFNE, ADRB1, TNFRSF17, FCMR, H4C14, CPLX3, TTR, KCNC2, KIF12, LRG1, NBPF11, PROX2, MYEOV, GRIN3B, MAGEB17, CCN2, FAM9B, FNDC9, KCNA6, APOBEC1, CBLN3, ARMH2, HARS2,
DMRTA2, TMEM40, GSDMD, DLX5, COX20, MYO1A, MAPK8IP2, TMPRSS12, ANKRD55, TBC1D28, PNPLA1, YIPF7, EMC6, MCHR1, GLUD2, TBC1D26, DGAT2L6, TM2D1, SRPK3, C3orf80, ADIG, SIX2, ENTHD1, GSTT2, TPPP2,
CSTA, PIWIL1, GCSAML, PLCH2, NHERF4, LRRC71, CHST7, KHDC1L, AICDA, EIF4E1B, PAOX, EPB42, ACSL5, GRK1, UROC1, ZDHHC18, OOSP1, CEACAM18, TM4SF1, BCO1, IL12B, OR7D2, CLEC1A, TMPRSS4, CD1C,
RAD51AP1, POM121L2, MEOX1, HAVCR1, AARSD1, PTGIR, TSPAN11, DIPK1A, NUTM2D
